# GSE80098,GSE80366_0_v_8_progesterone_human

Organism: Homo sapiens
Source: Harmonizome dataset RummaGEO Drug Perturbation Signatures
Set type: drug perturbation
Association: gene-drug perturbation associations by differential expression of gene following drug perturbation
Measurement: gene expression by RNA-seq

cells t47d sicontrol 12 hours rnaseq type er+/pr+ cell models line er/pr status drug 10 nm hormone exposure time breast cancer vs cells mcf7 12 hours rnaseq type er+/pr deficient cell models line er/pr status drug 10 nm hormone exposure time breast cancer (RummaGEO, )

Increased expression (870):
TXNDC2 MRGBP CCDC187 CLSTN1 GRIN3B ZNF579 RPL31 FMNL2 RPS9 APBA2 B4GALNT1 NUDT11 MAST3 WIPF1 NOP9 BCAS2 LY6D ZNF804A STXBP5 PLCG1 BMERB1 RPS19 RASSF8 KNDC1 MAGED4B
ACTG1 ATP13A1 RPL38 ANKS6 LRRC75A NPAS2 HS3ST3A1 SATB2 KIF5C CASKIN1 SPTBN1 AMPD1 ZNF714 NUTM2G POGZ BCAP31 PCGF1 EIF3G VANGL1 PRRT3 ARPC1B NBPF26 IVNS1ABP FSD1 PEAK1
IDS EEF1A2 ADCY5 PCDH9 BAX RHOU CHGA NAPRT RCC1 PDLIM7 HIPK1 INSR NOP53 ILF3 TNFRSF25 POLR2J3 PDE10A APPBP2 BAG3 AP4B1 PLAT INF2 RPS2 ZNF592 AP3B2
ATP11C TPI1 PCED1B MAMLD1 XKR6 NRBP1 NDRG4 SLC16A2 DOCK6 ARHGAP44 BASP1 FNDC10 FLNA AFDN CLCC1 CHD4 NCOR2 MYBBP1A HTATSF1 STAG3 TCFL5 FUCA2 BCL2L10 METTL2A PSMB4
LRRN2 NALF2 SLC27A3 ALG2 DPYSL4 UBL4A MRPL23 NOVA1 RPS16 CAV1 HECW2 ZNF469 NEDD9 SYTL2 ZSWIM6 RPL7A SARM1 TRRAP LYPD1 ZNF496 C19orf12 HHEX DDX42 PRMT1 MRPL10
PDZD4 FOXI1 DRD1 NKD2 FAM53B RPS8 CCDC47 SESN3 LRFN5 RSKR SRGAP1 DBNDD1 ITGA3 GRIN2D SETDB1 RPL30 TBC1D9 RPS3 ST6GALNAC4 EEF2 CORO1A ABCC4 TGFBR2 DNPEP RNF150
SPMAP2 M6PR DENND4B VTN CPA6 MAP3K3 SUSD4 TAPBPL FOS TLE4 ADGRB1 FBP1 PABPC1 STOX2 TUBB3 DKK1 TMOD3 ZDHHC8 MSANTD3-TMEFF1 PCOLCE2 HOXA10 SOCS1 JADE2 DSE SIRT7
ADCY7 TES GPD2 RACK1 RPL37A SMTNL2 ANO9 NRAS RPS27 AIF1L TRIB2 KXD1 TENT5A TRIM54 OOEP SH2B2 PODNL1 TRIM16 MAP4K4 PCBP3 LAMC1 TMEM178B TAFA5 AGAP3 ADGRF4
CENPV RPL10A ANKRD39 ST8SIA4 IRS2 ARHGEF1 RPL28 TBX4 RIN3 TRIM37 MTMR4 HAPLN3 MAP6 PLEKHB2 SSR4 NBPF11 RPL13A OXCT1 PTPRE RNF130 NFKBID PODXL EFNB1 SMURF1 CCDC78
H3C7 ATP9A USP32 RPS21 SERPINB1 TSTD2 RGS16 TPM4 WNK2 AMIGO2 TRAF5 TARS3 PM20D2 EMX1 NCBP1 TBX2 TRAPPC14 CD63 SIN3B ZIC1 ECM1 TEX19 KIF26A PLXNA4 MAP3K8
DHX38 SMAD3 CTSH TGFB1 RNLS TMEM51 PRKRIP1 LOXL1 KCNK15 PDGFRL RPS6KB1 PLEKHM2 MYLIP RECK PTN MAST4 BCL2 CERS2 TBL1X SYNM MAP10 CCDC63 DYNLL2 AMIGO1 PLEKHB1
SESN1 LBX2 RANBP17 FZR1 HSPA1B FAM50A SLCO4A1 SLC4A3 SUPT4H1 MEST AKR1C2 RASGEF1C UPK3A UFSP1 SACK1G EPHB4 TFPT TSPAN17 EN2 RPS11 SLC7A2 RPL18A TNFRSF11B PITPNM2 MAP7D3
ITPR3 RPL39 RGS11 NADSYN1 SPATA13 TPT1 JPH3 LONRF3 MED12L SFXN1 BCAS3 ZNF687 ZNF275 SSTR5 HS6ST2 LRRC61 NME2 SMARCA4 RPL18 NBPF15 TIGAR OSR2 PRPF3 HSPA6 TCHH
FREM2 GNB5 MGAT5B PGBD5 PANX2 SCD5 MRPS21 COL18A1 HEXA IQSEC1 BRD9 PTPRG RFK LTBR STXBP1 BCL2L11 NPRL2 RIPOR2 HOXA7 NUP210L IRF3 GLIS2 SPANXA2 IFI30 EEIG2
S100A14 CSDE1 ZNF785 STX16 DRC11 LDOC1 EGR1 PITX2 GBX2 SLC16A1 ZNF384 CDK5R2 RBMX MTCL1 C17orf114 NINL MSANTD3 UBE2V1 RPL26 FUOM NR4A2 LIFR TOP1MT ALG13 SHANK3
ARHGAP10 DDX43 ABCC1 PDE8A RPL36A GIGYF1 BMAL2 STX6 IDUA NT5E KLHL29 RPL11 TATDN1 CBLN4 SLIT2 TMTC1 PRKAR1B RGS19 SLC30A3 MRNIP SPSB1 GCSH COX6C FCHO1 PFDN4
TRIM33 OXA1L PTP4A3 LRRC10B UXS1 GNPDA1 ING5 LINGO1 INPP1 FAT1 TBKBP1 SCAMP5 MAPK8IP3 FSTL4 ARID5A NFE2L3 MAN2C1 LPAR4 SLTM VWDE RPL8 THBD KIF1A GDI1 CAV2
FZD6 KRTCAP3 PGGHG PALM3 AIFM2 NCALD EGR2 TOX2 C17orf107 UNK TEX10 DCLK1 RNF149 SNX7 MNMIP1 MECP2 WDR97 SH3BP5 IRAK1 C8orf88 PCSK2 CAMTA1 RPS6KA3 PCDHB3 DNMT3A
RSU1 DLGAP3 NT5C PHLDB2 KCNK1 RPS4X TIMP1 SLC43A2 TSPYL5 NPEPL1 RGS17 HDGFL3 STC1 SEM1 MTHFD1L ARRDC2 RNF115 REG4 KLHL17 ATXN7L2 PIP4P2 KAZN IRS1 PSMD4 OGFR
NSMF GULP1 BEND7 THOC7 CALHM2 NPIPB4 STON2 MAN2A2 WDR59 RPS27A CRTAC1 RFTN1 PLXNA3 PHPT1 SH3PXD2B HENMT1 H3-3B ARID1A ZIC5 APOD TMEM150C CORO7-PAM16 FZD7 NKRF CSTA
CNNM1 SIKE1 BMP5 EDNRA LATS2 PSG2 HMGCLL1 TUBGCP2 PEDS1 GSTT1 ZNF124 CREBBP RHOF ZSWIM5 UBE2Z RPL12 CUX1 ASMTL EEF1B2 RBM3 PARP4 ALOX5 MICAL1 WDR81 ZNF880
VAV2 INPP5E PLPPR5 PALD1 RAB3IL1 ELFN1 EEF1A1 GPR139 SPATA20 ENTREP2 NOB1 PRICKLE2 ADCY8 ADAMTS19 RBM38 CLASRP CCDC33 CRTC1 RIMKLB FZD8 DDX41 OTUD1 CCNA1 USP8 EFR3B
MAU2 PDIA2 UBE2QL1 STK25 DDX5 STMN3 PRMT6 NUAK2 MSI2 KRT17 NOP2 GPR50 GPRC5D GOLGA8A MDK ZIC4 PRR7 LPIN2 RTL5 GRB2 ZNF786 UBA52 PALM ATP11A ADGRD1
PUS7 ZFP69 HOOK2 NPIPB5 PCSK1N AGMAT NRP1 CLTC CEMIP2 CYP4F11 LOXL2 UCKL1 ABCG2 KCNH2 MUC5AC MAP3K21 LRP8 EPHA3 AGBL1 MDM4 PDE5A KIF3C ASPNAT USP11 HLA-DQB2
RPS6 MSL3B SLC27A2 S100A13 TBC1D2B ZSWIM4 RPS25 PHF21B PPM1G SEMA7A IRF5 MATK VGF CYP2C8 SLC25A6 HAGHL EPHA7 AOX1 PCDHB16 PPP1R26 OVOL1 CMTM3 AMMECR1 SDK1 LAMB3
CNKSR3 PDE9A TCIM DRG2 SEC11A SGCG ECHDC1 MAML1 PAX8 ACTG2 PCDH8 PRKX HEYL ZNF789 ARNT2 DNAJC1 TFPI PTPRK PSMD12 TRMO RPS5 ZNF581 CDH11 KSR1 PLEKHN1
MAPKAPK2 ORAI2 CD276 SDR42E1 NAV2 PSMD6 MAGED4 SEL1L3 BSN LHX1 PCDH10 MAOB GBP2 OLFM2 CLK3 KCNQ2 BAHCC1 BEGAIN PHB2 COL5A1 KLK6 FSCN1 NEURL4 TRIP6 NPIPB2
BMP7 NBPF20 CCDC83 RPS17 CRABP1 NCOA3 SERINC5 ECEL1 AP1S1 EGFL7 B3GNT5 KCNJ3 SUSD1 CD79A QNG1 SLC16A7 SLC41A1 CERS1 ABLIM2 INPP5F ACTN4 CEP95 MAMDC4 TPTE NRCAM
MARVELD1 LAMC3 HABP4 IDH3G ERCC6L2 HEPACAM ABR HSH2D WDR17 WASF3 COL5A3 TIMP3 SLCO3A1 DNM1 VIPR2 RPL21 ADORA2B PLOD3 MRC2 PITPNC1 F8A1 SH3KBP1 CYBA VMP1 ZNF3
PRKD1 SPESP1 NHS SLC71A2 DNLZ ATXN7 CLDN9 PPM1E GPC4 SLC12A9 APBB2 LRATD1 TACR1 KYNU SPATA18 PRPF6 LXN POLR3C AGPAT2 ASIC4 MXD1 STRADA DOK6 RSBN1 MYL7
SFXN5 MEIS3 WWOX RPL4 TUBD1 MEX3B RIPOR1 SESTD1 SCN1B ANP32B PYCARD OSBPL10 MALRD1 DIRAS1 NFATC2 KCTD12 ZFP36L2 HEATR6 KCTD13 TANC2 REX1BD ENOX2 CNOT3 COL6A2 ACIN1
VLDLR TKT UGT1A6 ASCL5 FTL MFGE8 SCAND3 TBCB SH3BGRL3 ADAMTS9 PPM1D ZNF394 MGAT4B SCG2 EYA2 ENTREP1 SEMA4C HNRNPH1 SMG8 H2AC11 EVA1B RPS6KL1 ACKR3 TAF4 ASS1
SLAIN1 RPS7 SLC25A43 AKT1S1 TMPRSS6 CHST15 SH2D5 ADISSP ZNF484 MAP3K14 PXMP2 SACS RELB HCN4 HCN2 TAF1C SKIC8 SYT10 NUP62CL RNF44 MINK1 EPHA2 RTL8A TLK2 FAM89A
EVL FRAS1 SLC12A2 FTSJ3 AK7 ATP2B4 GCNT1 VWA7 PTRH2 INTS2 PRSS23 PRKCA PRDM16 RBMX2 LGALS12 LIN7A TFPI2 FTH1 SPHK1 CDH4 CDH15 CTSL NBPF10 MTA1 SOCS3
PCSK6 GAPDH RPL15 RHBDF2 ERG NOL4L MARCHF6 LOC102724560 ENOSF1 SULF2 PLEKHO1 GDF11 SPPL2A EMID1 CASKIN2 ZNF618 NAV1 TDRD1 CCNL2 DSG1

Decreased expression (1335):
TSPO, GLB1, GLB1L, KYAT3, ARHGAP40, TTC12, TMEM268, HDAC6, CCL5, HLA-DMA, PITX1, GLT8D1, ZNF844, MED19, IFT46, AHNAK2, MAGED2, ABLIM1, PCLO, MYORG, LRRN1, CDKN2A, EXTL1, SLC16A5, PARP10,
OSBPL5, DNAJC30, ZNF106, BACE2, RBFOX2, CD82, VPS33A, PCDH1, C2CD2, AKTIP, TSPAN13, SLFN5, CYP39A1, PDS5B, SIRAL1, DLGAP5, SP100, RNF128, IDH3B, ZNF518B, LGALS1, TRIM69, LLGL1, TM2D2, FAM76B,
HOXC10, TTLL10, UTRN, ZNF532, HID1, NAXD, TRANK1, C11orf65, ECHDC3, SUZ12, STX19, SNRPN, RPAP1, MGP, RAB1B, GK5, ARHGAP45, RETREG3, SEPTIN6, IPO8, PCP4L1, AAR2, COLEC12, SCNN1A, UPK3B,
CRAT, MAGED1, LMO4, KRT222, IFIT5, HEG1, ANKRD22, FSTL1, B2M, CNTRL, SPRYD4, ZNF608, TTC38, ABCC11, CKAP5, THYN1, DCAF8L1, BANK1, HLA-F, EHD2, BIRC2, STXBP5L, TRIM9, COL1A1, SIDT2,
IGFBP5, FCGRT, ECI2, ZNF559-ZNF177, KIAA0586, MAPDA, ACSM1, NIBAN1, GSTT2B, ZNF385A, ZNF716, ARHGEF38, TMED4, APLP2, PCDHB13, TMEM47, ZIM3, SLC9A2, SLC25A16, ERGIC1, BNIPL, VAV3, KAZALD1, POMK, KLHL9,
SLC30A7, CHORDC1, MST1R, LRRIQ4, DNAJB11, DNAJC6, PTGER3, CSAD, HOMER2, GATB, ARL6IP5, WNK4, RAB19, TNFSF13, NPC2, ZNF436, SGMS1, BCL7A, BOC, ARID3C, PYGO1, SMYD2, EDN1, ACP2, DBNDD2,
SORL1, AP5M1, ZNF525, CUEDC2, CRYZL1, COPA, NAAA, UBXN10, THSD7A, TRIM2, LMAN1, ZFYVE26, ARL4D, RIGI, ANO10, SACM1L, FYRD1, KCTD3, ZNF667, C11orf52, ATG13, DCUN1D1, TNFRSF14, PLCE1, TLCD4-RWDD3,
BBX, STAT1, ETV7, CTDSPL, BMP4, CWF19L2, BRF2, XAF1, BDH2, C1RL, RETSAT, PDZD2, FAM111A, GLDC, SEPTIN8, ADM, SEC31B, CSF2RA, ARHGAP1, GGT6, RAB11A, LURAP1L, P3H3, SYNGR2, MAPKBP1,
RRAGB, DCP2, PLAAT1, GRAMD2B, CEP57, FAN1, PCDHGB4, VPS26B, H2BC4, MPP2, DHX58, CEP295, FGFR4, FNIP2, TCEA3, DHX29, KLF8, PKN2, KIAA1143, TTC17, SLC39A7, CLIC3, TEX9, FGD6, PRKAG1,
DR1, GABARAPL1, VDR, PCDHA5, NDFIP1, CPNE8-AS1, ACD, SULF1, MANSC1, MYD88, LRRIQ1, C3, FRAT2, KREMEN1, ATP10B, SPINT1, CCDC149, DGLUCY, TMEM41A, EHD4, LZTS3, AREG, AASDHPPT, CKMT1B, PLPP5,
KATNAL2, PHACTR4, MRPS22, PDCD6IP, TRPM2, QDPR, GALM, SPTBN2, AUTS2, OTOR, RBMS2, CREG1, MAPK15, PLA2G4F, MAGEA6, PRRG2, GOLGA1, ZNF727, REXO2, ZNF570, CRY2, HMMR, CASP9, MRFAP1L1, SEC24C,
HOXB3, THNSL2, PCDHB8, CNRIP1, COL4A5, RNF26, IFT74, BBOF1, POU6F1, ATF6, GABRA3, MRPS18B, TMEM132A, CENPE, ZNF197, SNTA1, MYRFL, TCEA1, HECTD2, CORO1B, XAGE2, PRCP, ZNF202, COQ5, DSTN,
ASPM, CCDC194, HLA-B, HOXC4, CRYBG3, DCPS, ACY1, CCR5AS, CEP97, NKAPD1, VCX3B, ATP6V0A1, PHF21A, CEP126, METTL25B, SYTL3, ERVV-2, PTPN14, RNF185, ATP6V1B2, ABCC6, SLFN13, ACKR2, ZFP82, JADE3,
FRRS1, SMIM19, MYEF2, SEMA4A, WIPF2, C14orf132, AKAP6, OAS2, TMPRSS13, ALKBH3, DYNC2H1, FBXO3, SMIM3, LRRN3, HIF1AN, WLS, NIT1, KIFBP, SNX19, ST6GAL1, LMNB2, DNALI1, SLC10A7, ERLIN2, LHFPL6,
MAPK13, LIMK2, SRP14, EFHC1, RASGEF1A, EVC, ZNF655, SNCG, SUSD5, SLC35A2, PCDHB6, SKIC3, AFF3, FUNDC1, RAC2, HLA-A, ARHGEF40, GPRC5C, NPAT, CNN3, KIAA0040, ZNF440, ZNF175, WDR53, FAM13C,
ARHGAP32, POGLUT3, FAM229B, BNIP3L, HFE, ZNF878, SUMF1, ZDHHC3, SQOR, KRT75, DLAT, HMX1, MAGEA12, PSMD5, TRPM8, TMEM79, ZNF582, CD36, CLSTN3, TMEM254, SPACA9, NDN, LRCH3, CNDP2, KLHL7,
SUMF2, PTGER4, GSDMD, SNAPC3, PIP4K2B, ALG10B, OAS1, CD19, AK1, ZNF98, ADIRF, LYNX1, WBP1L, COX15, STYXL1, HYLS1, MDGA2, RNF214, PIGX, CENPF, TOR1AIP2, ABHD14B, PCDHGA7, KDELR2, PACC1,
ILK, GHDC, VAV1, APBB1, CCNO, SAXO2, PPM1L, CDCP1, MYNN, ATOX1, SLC25A20, FXR1, TP53I3, KLHDC9, ERO1B, FAXC, ADHFE1, EPN3, ZSCAN1, IFI35, COASY, CFAP126, ANKRD30B, ARF3, RAP2A,
COPB2, TRPV3, RGS3, MUC1, TRPS1, INTS7, TIRAP, PXYLP1, VSIR, TMEM139, APOL6, TM7SF2, DCAF8L2, AP2B1, TMED5, EHF, HLA-C, ZNF214, IKBKB, NUDT9, SLC12A8, PDGFC, TMEM80, IGFBP2, TRPV6,
PARP3, DNAJC17, VPS18, TIMM8B, GNB4, USP53, PTPN21, DBT, ANKRD42, ZNF415, IFI27L2, INTU, MSRB3, EPHX2, NR3C2, BIVM, RNASE1, CHST1, MAP2K6, TUSC3, GOSR1, MAP3K1, CASC3, ITPR1, SHISA5,
WFIKKN1, TMEM106C, FDXACB1, CTSF, ATP6AP2, CUX2, ZNF615, NOD1, CSNK1A1, PLCH1, PTK6, CDIP1, PPIAP59, ZNF266, DTX4, PAG1, ATP6V1D, FOXRED1, ETHE1, NDUFB4, PATL1, ZNF827, TMX2, ASB8, NLGN4X,
DYNLT1, C2CD3, ALDH2, TENM1, ZNF568, PCCA, PGRMC2, C2CD2L, PLS1, PPT1, ZNF717, DSC3, XAGE1A, SMAD1, AP3B1, UBQLN2, TMEM92, SYP, ST14, ARID1B, SASH1, PIK3C2G, SDC2, FAHD2B, TNFSF10,
TMEM248, VWA5B2, PLAAT4, CD46, H1-0, SENP2, SPDEF, SYNJ1, TTC14, KIRREL1, TMEM179B, SMOX, TMEM9B, SGCE, DDHD2, CALR, DQX1, MTMR9, SEC22C, WASHC3, CSTF2T, B4GAT1, CTSA, TBCCD1, CCDC9B,
DSG2, CT45A7, NDUFB5, PDHX, FBXL3, TAB3, MFN1, FRAT1, PNPLA4, ACSS1, PPP2R1B, STARD3NL, MORN4, SELENOP, SDHC, COL4A6, ZDHHC5, DGKA, POMGNT2, PTGFRN, FAM53C, LRRC51, TMEM184A, YIPF3, BST2,
TCAF2, NCAPG, FLVCR1, PFKFB4, NIPAL4, ABCD3, VCX3A, TM9SF2, PHACTR1, ERCC5, POTEB3, C6orf132, HOOK3, MSANTD2, CXADR, VGLL1, MEF2C, FOXD2, USP54, CPE, PLEKHG4B, TATDN3, OSBP, VPS37B, NYNRIN,
DUSP3, ARF4, C11orf71, STAT6, PMP22, FAT2, CLDN1, ZNF426, ZBTB38, OASL, ACACA, KBTBD4, TFF3, PPME1, PPIP5K1, SPAG16, MTCL2, ZNF502, SEPTIN10, PHKB, SOAT1, KDM4B, CKAP2L, TMT1A, CRIP3,
SLC11A2, SGPP1, PLA2R1, EPB41L3, ACAD8, ETFDH, TCTN1, MX1, METTL15, NUTM2D, NECTIN4, CAB39L, CES3, SENP5, SIK2, BBS1, QPRT, GRIK3, WSB2, PON2, SLC61A1, GRIK4, RAB25, ARPC3, TK2,
WDR31, VDAC3, RABGAP1, GAMT, SDHD, KIF3B, TOMM40L, NSRP1, PLSCR1, CREB3L4, PTPRA, TMEM62, ACAD10, MATCAP2, SLC30A4, ALDH3B2, YEATS2, PSMD2, ZNF613, BKGD, OLFML3, PEX6, VPS39, FEM1C, SRARP,
GTF2E1, CASP7, RAB38, MKRN3, ANXA6, ZNF709, MANBA, PLPP1, HCFC2, CHCHD2, RNF152, FIBIN, ZNF577, NALF1, APAF1, SUOX, TCEAL9, BLCAP, DYNLRB1, MCCC1, ZNF772, KDM6A, IFIH1, STT3A, NBR1,
NEK2, TSR2, UBE2L6, FAM110B, GAGE12G, STAT2, PNPLA3, STARD4, MAP3K13, HLA-E, MX2, TMEM134, TBX1, IFIT2, PLAAT3, TGFB3, VCX, NLRC5, SLC25A27, HMGCS2, PLCB4, MBD4, ZNF814, AP3M1, PLS3,
C1orf115, MTURN, REEP5, EXTL2, NCEH1, RDX, MATN3, ADAR, SNAP23, IFI44, HIBADH, STKLD1, C2orf72, ORMDL3, USP30, TMEM59, LPAR1, ITFG1, RAPGEF5, PCSK7, EPB41L4A, GM2A, HOXC11, VEPH1, CAPRIN2,
ERAP2, TRIL, PCBP4, NFIA, TMEM25, LMLN, KLHDC7A, CARD14, ZNF300, CANT1, DNAJC4, IQCE, CAPRIN1, VSIG10L, ALDH9A1, JAK3, ATP11B, S100A6, MYCBP2, MSL3, PKD1L1, TC2N, ZBED3, ASXL1, UBA7,
SENP1, TRIM21, IFI6, VPS37C, CRYM, RNF145, SOWAHC, PEG10, SLC52A3, CCDC15, RAB34, S100A4, LYPLA1, PSTPIP2, TFAP2B, C4orf33, ASAH1, DTX3L, TUT4, TRAPPC6B, BTN3A1, FKBP14, SATB1, H2BC12, TCF12,
LDAF1, NECTIN1, SPTLC2, TMED2, TTLL7, NKX1-2, CEP70, FAM13A, EIF2B5, SH2D4A, TXNDC16, SLC46A3, ZNF69, FAM114A1, IFT43, MRPL47, IL20RA, MYO5B, ZNF350, COMMD2, ZNF747, TRPC4AP, NPPC, ZNF320, RAG1,
POU6F2, PEX19, CDK5RAP2, SYNGR1, ZBED4, TMBIM6, GGNBP2, ZBTB44, ANKRD49, GSTM2, ZNF736, MTHFR, FANCF, UBA1, MPZL1, CFAP45, PIH1D2, KIF13B, SAMHD1, ELL3, CCL28, KDM2A, HOXB2, KCTD1, NAP1L4,
NSD3, ZFP37, SAP30L, SMUG1, FLNC, IL11RA, ELAC1, NIPAL3, ZNF528, RILPL2, NUDCD3, TMEM40, ERI2, RSAD2, TMEM144, RBMXL1, HIPK3, SPPL3, ZSCAN18, SYCP2, NECTIN3, IFT25, MCOLN1, CPAMD8, USP25,
STK35, PHKA2, TTC3, ASAP3, NUDT19, ATP6V1H, GJD3, LRIG1, AHCYL1, RAB5B, NEK9, LEF1, YIPF1, ERGIC2, RNF170, CBLN2, NUDT4, IFITM1, UBOX5, PEX11G, CTNND1, TLCD4, ACTR1A, ZBTB47, PRRG4,
RTP1, LMCD1, TMEM218, NDST1, SLC39A13-AS1, MOK, PAMR1, FKBP15, PRAME, NIPSNAP2, TCL1B, ZNF304, DVL3, CKMT1A, HMG20B, ZNF347, ACTR10, DRC9, BCAS1, AS3MT, PROM2, DNAJC19, TMEM125, METTL27, MARVELD3,
OSBPL3, RADX, FJX1, ENTPD5, TMEM45B, PDIA3, SLC40A1, GRIK1, CSAG1, TNNI3, SRPRA, MAGEA1, POGLUT2, GASK1B, SMARCA1, PIP4K2C, PIGN, FGD5, HGSNAT, BCL2L1, CACNA2D1, FRMD4A, ZW10, IFIT3, PCDHGA6,
ANKRD34A, MUC15, TMEM50B, BPNT1, ZNF830, MTARC2, SEC14L5, SEC14L2, ALDH6A1, SMAD4, CWC15, UBE3B, SLC2A12, UQCRC2, HRNR, SELENOM, SIDT1, ZNF605, ARPIN-AP3S2, PTGR2, CTSZ, EVA1C, SLC6A17, IFI27, RPUSD4,
EI24, POFUT1, TACSTD2, SLC49A3, GOLGA7, TMEM135, TRIM3, LAMP3, PIGU, STMND1, YIPF5, ALCAM, PRDM5, AKR1B10, TSTD1, ZSCAN23, POLG2, GALNT1, CFAP300, ALAS1, BTN2A2, UPK1A, MPHOSPH6, SECTM1, RAPGEF3,
TMEM129, TRIM46, EXT2, TDRP, DLX3, ZNF829, NMU, ARHGEF17, SLC9D1, LNX1, SPATS2, EPS8, CD74, PDE7A, SLC44A3, PTGES2, HPX, BLNK, ATL3, ROBO2, MAGI1, ZNF626, CYP1A2, SERF2, CLCN3,
YAP1, ADCY6, CLTCL1, APOE, ANGPT1, PON3, CERS6, ZFHX4, DUSP15, MMRN2, IQANK1, TMEM138, ANKRD13A, PHF20, SNURF, CPQ, CNN2, CMAS, PIK3C3, JPH2, PRLR, DERA, GLYAT, FYTTD1, EFS,
EPM2AIP1, MRPL45, IFT81, SSX1, CYFIP2, BBS10, TP53I11, FDX1, OAS3, SERTAD4, LRIG3, DDX60, ADD1, ARHGAP23, CSMD1, FNTA, NDRG3, VTCN1, DAB2IP, PANX1, POLDIP3, PEX12, FUT2, TIMM13, ABCC12,
IFI16, ZNF888, RHOV, IL18, ROPN1B, ZFP91, DCAF6, CELSR3, NFIX, TMEM106A, ACCS, ARLN, ZNF454, CRYBG2, ZNF552, EXPH5, NUDT4B, ZC4H2, GK, RTN3, GSTT2, DIXDC1, SLC16A8, SLC12A4, ATP5IF1,
NLRP2, LIN28A, ACOT2, TEX13C, ZMYND10, GHR, POU2F3, TNS2, MRAS, COQ6, TBL1XR1, RABL3, PAX6, EPSTI1, SERINC2, CTPS2, SLC38A1, JMJD7, MMP24OS, ZNF71, SLC39A9, ARL6IP1, DEGS2, KRT7, COPG1,
SPTLC3, SLC18B1, ARHGEF18, ZNF729, NLRX1, MTAP, GPR161, MSL1, GTSE1, MIEN1, EMC7, PCDHA3, NDFIP2, PGAP2, DDX52, LRRC31, TCEAL8, CCDC6, PARP12, COQ8B, ELAPOR2, ZNF649, HSD17B1, TSPOAP1, STAT3,
APH1B, SLC44A5, CT45A5, MAN1A1, HERC6, REEP6, RGL3, KCNMB4, NCSTN, PBLD, SLC7A8, MYL9, SEC62, PTGR3, ZNF135, NDUFS2, RNF135, MBTPS2, NXPH4, PCDHB5, CHST3, PSMB8, PDXDC1, WDR72, SOWAHA,
C17orf75, NDC1, PARP9, COPZ1, GPR108, CDK14, PLIN2, KIF18A, GGT1, ACOT1, ARAP2, ZNF561, DHRS7, FBXW2, MZB1, TSPAN9, RALA, PTTG1, VPS29, NKIRAS2, PCDHGA10, ZCRB1, SPMIP4, F11R, ACOT8,
ZNF658, NLGN1, FXYD5, SARAF, RNF13, SACK1D, DYNC2LI1, NDE1, CNOT12, PCDHA4, RAB2A, PCDH17, TEAD3, TMEM230, SMPDL3B, ATP6V1G1, RAB11FIP1, BLTP3B, ODAD3, NSF, PTGDS, SLC1A4, CNTNAP2, CLDN12, RBM7,
LIMA1, LRRC75B, ID4, COMMD9, ZNF462, MPG, SLC6A11, GLRB, SMCR8, ARFIP2, LASP1, ECT2, RHOT1, DYRK4, SLFN11, CNTN5, MMD, TNS4, FNBP1L, OGFRL1, TRIM5, ZBTB42, SAMD9, P2RY6, ELAPOR1,
CYBRD1, PUS3, PGCKA1, MYCL, CFAP68, RNF10, CTF1, XG, SYK, VIPAS39, ATP10A, MED24, GAGE12F, TMEM123, IL17RE, IFTAP, RCAN1, IFT80, PIERCE2, ACOT4, ABHD5, ALG9, NFRKB, ACVR1B, PAFAH1B2,
CDH10, SGSM3, FAM131A, SH3RF2, KCNK2, SLC15A3, DNAAF3, PKHD1, RGPD1, ZNF432, RORA, PADI3, APP, HIGD1A, GEMIN8, USP18, SPA17, PWWP3B, CDS2, SMAGP, ZFP28, KAT6A, TAC4, PRKCH, TRIM6-TRIM34,
C5orf58, TRAM1L1, MFAP1, ARHGEF12, IFIT1, PPP1R11, ADGRG1, TFCP2, MMACHC, CEP162

Study: GSE80098, GSE80366
Link: https://rummageo.com/term-search?q=GSE80098,GSE80366
